LJP007 HCC515 24H-KIN001-266-10
Homo sapiens, Enrichr library LINCS L1000 Chem Pert

Set type: genes differentially expressed after treatment with a drug or compound
Resource: https://clue.io/

Up-regulated or higher (45):
TMEM97, SLC7A11, G6PD, TNFAIP2, WDTC1, CIAO3, FDPS, TFPI, AKR1C1, PGGHG, TNS3, CFB, DHCR7, MSMO1, CXCL5, PI3, ACLY, SLPI, GPC3, CARMIL1, SQLE, SCD, IGFBP2, TM7SF2, FCGR3B,
SC5D, LCN2, INSIG1, KRT14, HMGCS1, TUSC3, FXYD2, DHCR24, PDZK1IP1, PROM1, IL6ST, GFOD1, AKR1C2, BCL11A, CHI3L1, TPM2, ERG28, ALDH3A1, SULT1A1, NNMT

Down-regulated or lower (39):
- F2RL1 (F2R like trypsin receptor 1)
- YKT6 (YKT6 vesicular SNARE protein)
- PDE4A (phosphodiesterase 4A)
- CDC42 (cell division cycle 42)
- PDE4B (phosphodiesterase 4B)
- JMJD6 (jumonji domain containing 6, arginine demethylase and lysine hydroxylase)
- IGLL1 (immunoglobulin lambda like polypeptide 1)
- IGL (immunoglobulin lambda locus)
- NR1H2 (nuclear receptor subfamily 1 group H member 2)
- BTG3 (BTG anti-proliferation factor 3)
- CTSS (cathepsin S)
- PHLDA1 (pleckstrin homology like domain family A member 1)
- FABP5 (fatty acid binding protein 5)
- CHST2 (carbohydrate sulfotransferase 2)
- FAS (Fas cell surface death receptor)
- IER5 (immediate early response 5)
- SPRY2 (sprouty RTK signaling antagonist 2)
- CCND2 (cyclin D2)
- KIAA0485
- CEACAM1 (CEA cell adhesion molecule 1)
- UPP1 (uridine phosphorylase 1)
- ATP1B1 (ATPase Na+/K+ transporting subunit beta 1)
- EREG (epiregulin)
- MPO (myeloperoxidase)
- AKAP12 (A-kinase anchoring protein 12)
- PHLDA2 (pleckstrin homology like domain family A member 2)
- CCL2 (C-C motif chemokine ligand 2)
- HK2 (hexokinase 2)
- VDAC1 (voltage dependent anion channel 1)
- RCAN2 (regulator of calcineurin 2)
- EIF5A (eukaryotic translation initiation factor 5A)
- CAMK2N1 (calcium/calmodulin dependent protein kinase II inhibitor 1)
- FOSL1 (FOS like 1, AP-1 transcription factor subunit)
- COCH (cochlin)
- HBEGF (heparin binding EGF like growth factor)
- CCL4 (C-C motif chemokine ligand 4)
- PBX3 (PBX homeobox 3)
- HLA-DQA1 (major histocompatibility complex, class II, DQ alpha 1)
- GDF15 (growth differentiation factor 15)
